Organism: Homo sapiens
Source: Harmonizome dataset LINCS L1000 CMAP Chemical Perturbation Consensus Signatures
Set type: small molecule perturbation
Association: gene-small molecule associations by differential expression of gene following small molecule perturbation
Measurement: gene expression by L1000 assay

Increased expression (274):
HELLS FANCI PTCD1 TUBGCP3 TUBBP5 CELA2B USP8 BMP2K BRCA2 TULP3 NUDT18 ARIH1 FIS1 PLA2G7 MOK SAXO6 SHCBP1 CEP350 MYO5C RUFY3 CADM1 NSMCE4A MTR UBAP2 CENPM
BRCA1 FAM174B KAT6B SESN1 DCUN1D2 PPCDC FAM174C LIMK2 CRLF2 PUDP STRADA COMMD4 CDC16 ZWILCH POLQ PARP2 SEMA6C POU2F1 BORA REEP4 TRRAP TRIP4 RAB15 MAN2A2 KLHL9
MELK RAB20 SRI DAPK1 ZFC3H1 MRPS11 WDR73 NGRN BTBD1 MTM1 IL13RA1 IFFO1 TRAIP TRPV6 CLXN CSF2RB ERBB4 PLA2G1B RAB21 ABCC5 E2F8 SYT11 CHD1L ADPGK IQCB1
VPS33B UBE2D2 MACROH2A1 CTRL GINS3 THOC2 MPI EDRF1 PSPC1 CCKBR TOR1A INS BIRC7 WASF3 SLC37A1 STXBP6 MCM7 RPP38 FBXL12 RAD51 NUDT9 CNOT2 ASB7 MRPL57 CELA2A
GALC GPR157 ATXN7 RNF111 MAMLD1 IKBKG IL15 DNAI1 SNUPN SQOR NUP107 HOXC4 CTNND2 AP5S1 GATA2 KIF18A STIMATE CMAHP ZC3H4 ARMH3 AQR NSMAF PIK3C2B TACC2 CCP110
CHRNA5 CERS4 HAUS7 PDIA5 TBC1D9B JMJD4 FSCN1 RAB9A STX16 CUX1 TLN2 ANKRD10 AGBL2 CTRC TTC12 TTLL5 CD80 MRPL46 MPHOSPH9 PEX11B MFHAS1 CSTF3 MAK SLC27A3 OSGIN2
CNOT7 HERC2 POP7 SLC1A3 TRMO STEAP1B SLC24A3 TAF4 UPF3A NEIL3 ADGB BBS4 TTC23 KRR1 R3HCC1 RPS28 CHRNA10 GLA CKAP2 MTCL2 MCMBP DEPDC5 TTC17 CELA3B CSPP1
TDRD7 MTF2 MTMR9 CHMP6 RPL10 ELF2 ATR DZIP1 INTS14 LHPP FBRS MIS18BP1 RAB11FIP2 DUSP22 TNFSF13B SLC23A2 TMED3 MCM5 CHAF1B TAOK3 PLCE1 MIA3 FGF13 ZBED1 CAND1
SLC27A6 PDIA2 ARHGEF10 KIF3A OGFOD2 PNLIPRP2 NUP133 XPO7 PCCB RASGRP1 KXD1 CRYBG3 PFDN1 HOXC6 TBL1X FAM182A DICER1 RPL39L CTRB2 TOGARAM1 VPS13C LRRK1 PURA TMF1 KNTC1
TXNRD2 MRPL36 GAREM1 OLAH CAPN11 TASP1 SMARCC2 ZFYVE26 TUBGCP5 CEP63 LTN1 MAU2 PRRG4 TEKT2 GSAP LEPROT RPL4 WNT8B LARP4B ENTPD4 CEP57 C10orf95 KANK1 SPG11 SIL1
IL18R1 GNB5 PMS1 PDGFRL MORC2 ALPK3 SETD1B NDE1 ZMYM2 OVGP1 TNKS2 AMACR WBP11 ICE2 ARFGEF1 PPP2R2D ZSCAN5A B4GALT6 NPY MAGEC2 NLRP2 IL26 CMAS DDX42

Decreased expression (185):
NUDT3 ACTR3 BIRC5 S100A13 ABCB4 COL6A3 NDUFA10 HERC2P3 COX8A CHMP3 ENG WFDC1 FTL RGS3 TSPO ATP1A1 MAF YWHAZ RDH16 LEPR ITGB1 GSTM3 LBH TNFRSF1B LASP1
MARCKSL1 GLOD4 ILRUN SHB HPX PSMB6 ACTA2 NAPG SERPINE2 HADHB RAB1B HBB MAP2K3 CISD1 EPHB3 NCBP2 ADGRA2 PTDSS1 EIF3I ANKRD40 FCMR GSTT1 COL4A1 FZD8 PCOLCE
ITM2A LIF AQP1 COL1A1 AZGP1 PDE2A AUP1 TMEM248 APLP2 C8B ACAN CYP3A4 YBX1 ARHGEF5 KRT23 RAP1A EMP1 PPIH KCNG1 AQP5 ZPR1 ARCN1 C8A SNRNP200 PLEK2
DDR2 PSMB1 PPP1CA SDC2 GSR C9 PLOD1 CRIP2 DLX5 ALAS1 FYN PJA1 GIMAP5 SENP3 HLA-F-AS1 AFF3 RAB17 SCGB2A2 MAP1B CDH11 THY1 KCNN4 ABCG5 RHOD CHST3
KCNMA1 RALBP1 PTMA PCDH12 AOC1 PPAT IVNS1ABP CNR1 RPIA DCC ADCY3 RRP8 LRP5 GADD45A PSMD5 MUC5AC NMU COLEC11 CYP1A2 CERS6 ADAMTS2 AIP EPS8 HTRA1 ACTC1
KALRN KRT34 TEAD3 CYP2C8 GOSR2 ADCY9 MMADHC SHOX SERPINH1 COX7A1 PTP4A1 SNED1 ZNF324 STAT3 TATDN2 CXCR4 ART1 STK32B RPS6KA6 CGGBP1 CPNE7 BZW1 DPP3 TSN PCDH7
TBC1D1 STEAP3 UBE2M RELA BGN ZMAT4 SLC25A15 MYL12A ITGA10 MYL12B BCL6 CFDP1 COLGALT1 TAC3 RNF39 NDRG2 ACKR5 SERPIND1 TSPAN32 LAMA3 CDK5 ADK COLGALT2 RNASE6 NTRK2
SLC5A5 LINC01278 LRRC8E CYBRD1 COL6A1 C4BPB CHRD TAT PPP2R1A ASB1

Gene list: BRD-K28874552
